# Ebastine-2000 mg/kg in Water-Rat-Heart-5d

Organism: Rattus norvegicus
Source: Enrichr library DrugMatrix
Set type: genes differentially expressed in rat or human cells and tissues after a compound
Resource: https://ntp.niehs.nih.gov/drugmatrix/

Up-regulated or higher (271):
Gsta2, Fh, Vezf1, Hrg, Snx33, Luc7l2, Sert1, Scn7a, Sln, Nnt, Ivns1abp, Oxr1, Nlgn2, Ptgr1, Snrpel1, Ndufa10l1, Cdv3l1, Kat2b, Psmc1, Nop53, Bola1, Cd36, Herpud1, Cyp4b1, Ppp2ca,
Enc1, C1h11orf58, Apoe, Use1, Mtus1, Rraga, Pnrc1, Atf3, Tns1, Rheb, Rps3a, Idh3g, Mmp2, Ddi2, Abi3bp, Ccl5, Pbld1, Rps6, Ypel3, Rgs2, Abcb6, Hmga2, Pnrc2, Jun, Timp4,
Penk, Trim63, Ciapin1, Ier2, Ckm, Exosc4, Maf1, Gpc1, Pnpla2, Mat2b, Khdc4, Cops4, Coq10a, Swi5, Tcp1, Ndel1, Gpnmb, Eif5b-ps1, Obscn, Junb, Tnni3, Smad5, Psmb3, Btg2, Txn1,
Srsf5, LOC120101643, Cd63, Zfp36l1, Fhl1, Mcrip2, Tspan12, Arhgap44, Rab11fip5, Esam, Ppp1cc, Rrad, Uqcrc2, Tob2, Slc25a4, Col4a5, Cebpd, Zfp36l2, Pccb, Hspa8, Hdac5, Banf1, Ube2b, Abra, Eif5,
Chkb, Gda, Osgin1, RGD1561181, Inhbe, Ankrd10, Bri3, Ccn3, Sparcl1, Mgp, Fmo1, Tjp1, Tacr1, Selenop, Itm2c, Rpl32, Ddc, Optn, Pdlim3, Ltap1, Zfp36, Gripap1, Gclm, Id3, Jade1,
Ibsp, Rps15, Sult1a1, Dennd5a, Tceal9, Decr1, Tmed9, Kcnt1, Abca8a, Alpk3, Kmt2b, Churc1, Sytl2, Depp1, Fabp4, Fos, Ak3, Grpel1, Tgoln2, Dcxr, Ppfibp1, Gabarap, Aldh3a1, Ctsl, Per1,
C13h1orf115, Id1, Adamts1, Rd3l, Tle5, Adora3, RGD1564906, Mtarc2, Dusp2, Rpl10a, Csrp3, Dapk1, Fth1, Gipc2, Gpihbp1, Egln1, Araf, Tmed4, Atp5mc3, Lmod2, Nudt4, Psmb7, Sesn1, Igfbp3, Ppp1cb,
Dhrs7c, Asxl1, Hprt1, Nedd8, Wbp2, Klf4, Slc7a6, C1qa, Wdr45, Nrbp2, Npm1, Alas1, C1qc, Brd2, Jam2, Ifrd1, Prdx2, Ppp1r3c, Gem, Nedd4, Ankmy2, Ghdc, Stmp1, Ints13, Cyp2e1,
Poglut3, Dlc1, Nme2, Popdc2, Plxnb1, Selenbp1, Faap24, Eif3h, Ldhb, Kcna2, Lgals3, Ramp2, Pdk4, Retreg1, Rack1, Marchf6, Txnip, Tmt1a, Glod5, Stard10, Sik1, Clu, Klf9, Sod1, Psmc5,
Psmd6, Atp6v1f, Gstp1, Fcgrt, Nptxr, Pklr, Ppp1r12c, Hipk1, Map4k2, Gpx3, S100b, Cops9, Prdx1, Kcnj8, Hspb8, Arfgef1, Anxa5, Ppp3r1, Myh11, Tmem82, Fmc1, Scn4a, Plaat3, Sptbn1, Nek7,
Smpd1, Pln, Glul, Slc4a1ap, Pld2, Prodh1, Tcp11l2, Rxrg, Sec31a, Dsp, Flna, Clk4, Plat, Samm50, Dcn, Kcnk3, Tmem256, Mypn, Psma6, Ackr3, Slain2

Down-regulated or lower (328):
Ola1, Akr1a1, Mybpc3, Lamtor2, Lamb1, Pxmp2, Rps20, Dnpep, Doc2g, Tmem38a, Thada, Sdcbp, Arl8b, Plxnd1, LOC120102456, Anp32e, Qki, Zfp330, Fermt2, Mtmr2, Guk1, Vegfa, Dnajc15, Idh3a, Mrps12,
Cox7b, Ldb3, Mylk3, Acta1, Immt, Chordc1, Apln, Ptgis, Brd7, Spink8, Tagln2, Cox14, Tmem50b, Arid2, Ndufs2, Pgap6, Rps11, Mrpl17, Atp5pb, Mtch2, Pcca, Dnaja2, Pts, Jup, Zfand6,
Abcf2, Vdac3, Adsl, Timm10, Rere, Bpnt1, Cavin3, Mrps23, Phldb1, Scoc, Mfge8, Loxl1, Bola3, Hspa5, Hcfc1r1, Pdp1, Lgals1, Rtl8a, Lhfpl6, Park7, Ndufs7, Lgals3bp, Coq3, Dst, Tmem147,
Cox7a2l, Ngdn, Pxdn, Fblim1, Alkbh3, Fech, Scp2, Ldha, Cul3, Usf2, Gnb1, Eln, Septin2, Mtx2, Akap17a, Cycs, Hspb7, Atp5f1d, Mrpl32, Tmem50a, Rbbp7, Gspt1, Tpm1, Arf4, Tubb5,
Mrps7, Hacd1, Mrps25, Ndufb5, Mfn2, Ptpn11, Iqsec2, Nudt3, Pcsk6, Dlat, Eef1b2, Zc3h15-ps3, C1qbp, Mdh2, Cpeb4, Mrpl28, Actn2, Atp5f1a, Serf2, Ndufb11, Wdr1, Ccdc167, Ccdc80, Alas2, Sparc,
Col5a1, Bzw2, Htra1, Micos10, Nid2, Pfdn1, Ywhah, Eef1g, Tspan3, Mrpl41, Myadm, LOC685548, Pgm1, Rhot1, Coa5, Acat1, Vegfb, Mrpl45, Pcbp1, Ppp1r14c, Tmod3, Stx6, Plec, Pcmtd2, Ccng1,
Egln3, Atp5po, Lrrc4b, Podxl, Cox10, Selenof, Ltbp4, Inpp5a, Anapc5, Rpl10, Sdhd, Rnf114, Cav1, Dus1l, Lman1, Acadvl, Rnf10, Tpm4, Zeb1, Akt1, Tmcc2, Tnfsf12, Pacsin2, Pcolce, Plpp3,
Pole4, Ptgr2, Eef2, Tsen34, Col6a3, Eci3, Ddit4l, Wsb2, Acot13, Sdhb, Tpt1, Cs, Tcf4, Vdac2, Ciao2b, Cisd1, Atp5mc1, Btbd1, Cox5a, Ptpa, Tsc22d4, Acta2, Pgk1, Nrep, Dusp3,
Nexn, Rpl23, LOC690109, Rpsa, Pdlim1, S100a16, Serpinh1, Tmem65, Apoo, RT1-Da, Casq1, Tubb4b, Nptn, Pgm5, Snrnp27, Tigar, Ppa1, Prph, Ehd4, Napa, Nek9, Atp5f1c, Emc2, Mmp15, Mrpl42,
Cd1d1, Nfib, Plbd1, Ran, Btf3, Postn, Slc25a3, Hopx, Acadl, Plekhb2, Bckdhb, Ndufb10, Lamp1, Rps10, Itga7, Trim72, Tmod1, Hspb3, Fam120a, Col14a1, Ccnd2, Agl, Cd74, Phb2, Ppp1r18,
Crat, Usp28, Arl6ip5, Bckdk, Acads, Rab3a, Pitpnb, Sh3bgr, Psme1, Igfbp5, Hspb6, Myl3, Gbe1, Bpgm, Aifm1, Lmcd1, Retsat, Ldhal1, Ppp2cb, Ndufa5, Cdc5l, Mrps18b, Tfrc, Esd, Laptm4b,
Stmn1, Phospho1, Mrps14, Dhrs11, Snw1, Csde1, Hadh, Sf3b2, Col6a1, Tmem14c, Ccdc141, Aqp7, Smap2, Col5a3, Spop, Htra3, Tceal8, Mrps35, Rab5if, Rarres2, Rbpms2, Prkar1a, Pmm2, Tsc22d1, Lynx1,
Ywhag, Mrpl43, Lama4, Cnn3, Tmem126a, Calm3, Cavin1, Hk1, Plpp7, Mrfap1, Dynlt3, Hrc, Wdr83os, Sypl1, Pabir1, Mpc1, Tardbp, Pacc1, Habp4, Mlip, Cox8b, Alb, Hhatl, Fhl2, Gask1b,
Macrod1, Tnfrsf12a, Mrps16
